# Markers Of Dentate Nucleus In Cerebellar Nucleus PMID22996553

Organism: Mus musculus
Source: Enrichr library HDSigDB Mouse 2021
Set type: gene signatures collected for Huntington's disease research
Resource: https://www.hdinhd.org/

Genes (32):
- Tex29 (testis expressed 29)
- Lhx2 (LIM homeobox protein 2)
- Arpp21 (cyclic AMP-regulated phosphoprotein, 21)
- Bdkrb2 (bradykinin receptor, beta 2)
- Agap2 (ArfGAP with GTPase domain, ankyrin repeat and PH domain 2)
- Carmil2 (capping protein regulator and myosin 1 linker 2)
- Vwde (von Willebrand factor D and EGF domains)
- Rab6b (RAB6B, member RAS oncogene family)
- Gulp1 (GULP, engulfment adaptor PTB domain containing 1)
- Fbln7 (fibulin 7)
- Srrm4 (serine/arginine repetitive matrix 4)
- Onecut2 (one cut domain, family member 2)
- Crlf1 (cytokine receptor-like factor 1)
- Tenm2 (teneurin transmembrane protein 2)
- Crym (crystallin, mu)
- Amdhd1 (amidohydrolase domain containing 1)
- Nwd2 (NACHT and WD repeat domain containing 2)
- Lmo1 (LIM domain only 1)
- Vsig8 (V-set and immunoglobulin domain containing 8)
- Diras1 (DIRAS family, GTP-binding RAS-like 1)
- Tdrd1 (tudor domain containing 1)
- Cdh8 (cadherin 8)
- Eif4e1b (eukaryotic translation initiation factor 4E family member 1B)
- Mrap2 (melanocortin 2 receptor accessory protein 2)
- Slc25a41 (solute carrier family 25, member 41)
- Mtus2 (microtubule associated tumor suppressor candidate 2)
- Vstm2a (V-set and transmembrane domain containing 2A)
- Rph3a (rabphilin 3A)
- Sez6 (seizure related gene 6)
- Epha6 (Eph receptor A6)
- Tpd52l1 (tumor protein D52-like 1)
- C1ql3 (C1q-like 3)

Study: PMID:22996553
